# CPC017 HEPG2 6H-e-4031 dihydrochloride-10.0

Organism: Homo sapiens
Source: Enrichr library LINCS L1000 Chem Pert
Set type: genes differentially expressed after treatment with a drug or compound
Resource: https://clue.io/

Up-regulated or higher (35):
STX1A, ADAT1, IL13RA1, PRY, SASH3, NR0B1, PYGL, CALM1, KAT8, CYP3A43, TERF2IP, HUS1, AGRN, HTR3A, DNTTIP2, ATN1, PRLH, EIF4B, TIMELESS, GOLGA2, APOE, ITGA2B, CAB39, DPT, AAK1,
ECD, CLDN14, H4C4, BCAT2, GUF1, ZNF862, PRKAR1A, MAU2, RANBP9, PMPCA

Down-regulated or lower (24):
- STUB1 (STIP1 homology and U-box containing protein 1)
- NOSIP (nitric oxide synthase interacting protein)
- ADAM17 (ADAM metallopeptidase domain 17)
- PPIA (peptidylprolyl isomerase A)
- EP300 (EP300 lysine acetyltransferase)
- TM4SF1 (transmembrane 4 L six family member 1)
- B3GALT1 (beta-1,3-galactosyltransferase 1)
- FPGS (folylpolyglutamate synthase)
- PMS2P3 (PMS1 homolog 2, mismatch repair system component pseudogene 3)
- CIB2 (calcium and integrin binding family member 2)
- CD81 (CD81 molecule)
- CEP97 (centrosomal protein 97)
- TAFAZZIN (tafazzin, phospholipid-lysophospholipid transacylase)
- ANKRD12 (ankyrin repeat domain 12)
- PTPRF (protein tyrosine phosphatase receptor type F)
- VCL (vinculin)
- AKR1C3 (aldo-keto reductase family 1 member C3)
- AICDA (activation induced cytidine deaminase)
- RREB1 (ras responsive element binding protein 1)
- DECR2 (2,4-dienoyl-CoA reductase 2)
- HDGFL3 (HDGF like 3)
- CD40 (CD40 molecule)
- LHX1 (LIM homeobox 1)
- CST6 (cystatin E/M)
